# Cytarabine-487 mg/kg in Saline-Rat-Bone marrow-1d

Organism: Rattus norvegicus
Source: Enrichr library DrugMatrix
Set type: genes differentially expressed in rat or human cells and tissues after a compound
Resource: https://ntp.niehs.nih.gov/drugmatrix/

Up-regulated or higher (326):
Acaa2, Acta2, Anapc5, Ankrd13c, Anxa1, Apoa1, Apoe, Arf4, Arhgdib, Arl8b, Atic, Atp5f1a, Atp5f1c, Atp5f1d, Atp5mc1, Atp5mc2, Atp5mc3, Atp5mf, Atp5pb, Atp5po, Atp6ap2, Babam2, Bcap31, Bri3, Btf3,
Bud23, Bzw1, Bzw2, C1h11orf98, C1qa, C1qb, C1qbp, C1qc, C2, Ca2, Canx, Cbln2, Ccl6, Ccna2, Ccnd2, Ccng1, Ccz1, Cd48, Cd63, Cd74, Cdc42, Cdca4, Cdk1, Cfl1, Chchd3,
Cisd1, Cks2, Clec4a3, Clta, Cltc, Col4a1, Copb2, Cope, Coq3, Cotl1, Cox5a, Coxfa4l3, Cs, Cstb, Ctss, Cuta, Cxcl12, Cycs, Ddx1, Ddx21, Ddx27, Degs1, Dnaja2, Dstn, Eef1b2,
Eef1g, Eif2s1, Eif2s2, Eif3a, Eif4a1, Esd, Etf1, Exosc4, F5, Fam174a, Fam98a, Farsb, Fbl, Fcf1, Fcgrt, Fcna, Fcnb, Fermt3, Fgl2, Fh, Fhl1, Fxyd2, Gadd45gip1, Galnt2, Gar1,
Gars1, Ggh, Gja1, Glul, Gpnmb, Gspt1, Gsr, Gtf2h5, Gypc, Haus7, Hmbs, Hnrnpa1, Hnrnpk, Hprt1, Hspa5, Hspa8, Hspe1, Hypk, Iars1, Ibsp, Ifngr1, Igfbp5, Immt, Inpp5f, Irf7,
Itgb2, Itpa, Kdelr2, Pnp, Lage3, Lamp2, Ldha, Ldhal1, Lgals3bp, Lgalsl, Llph-ps1, LOC100910973, LOC103690178, LOC120102456, LOC685883, Lrg1, Lrpprc, Lsm5, Lyar, Lyz2, Manf, Mdh2, Mgst1, Micos10, Mif,
Minpp1, Mrpl11, Mrpl17, Mrpl18, Mrpl27, Mrps5, Mrps7, Mrto4, Mthfd2, Mtmr2, Nap1l1, Ndufa5, Ndufb10, Ndufb5, Ndufb7, Nedd4, Nifk, Nipsnap3a, Nme1, Nme2, Nomo1, Nop58, Npc2, Npm1, Npy,
Nsun2, Nudc, Nudt21, Nup35, Nxt1, Oas1k, Ola1, Orc6, P4hb, Pacc1, Paics, Pcbp1, Pcolce, Pdcd6ip, Pdia3, Pdlim1, Pfdn5, Pgam1, Phb2, Polr2f, Popdc2, Ppa1, Ppif, Prdx1, Prg2,
Prkar2a, Psat1, Psma1, Psma2, Psma4, Psma5, Psma6, Psmb7, Psmc1, Psmc2, Psmc5, Psmd3, Psme1, Psme2, Psmg1, Ptcd3, Ptpa, Ptpn11, Pts, Rab5if, Rack1, Rad23b, Ran, Rarres2, Rbis,
Rbm3, Rbpms2, Rexo2, RGD1561181, RGD1563521, Rheb, Rnasek, Rpl10, Rpl10a, Rpl21, Rpl23, Rpl29, Rpl32, Rpl35a, Rps10, Rps17, Rps19, Rps20, Rps3a, Rps5, Rps6, Rps7-ps20, Rps8, Rpsa, Rrm1,
Rsl1d1, RT1-Da, RT1-DMb, Samd9, Sdhd, Sec11a, Selenof, Septin5, Sf3b3, Sh3bgrl3, Shisa5, Shmt2, Skic8, Slc25a3, Slc40a1, Snrnp40, Snrpb, Snrpel1, Snx5, Sod1, Sod2, Sparc, Spcs3, Srd5a3, Srgn,
Srm, Ssr1, Ssr2, Stard7, Sub1, Swi5, Tagln, Tagln2, Taldo1, Tars1, Tceal8, Tcp1, Tfrc, Tgoln2, Timm10, Timm23, Timm8a1, Tln1, Tmed10, Tmed2, Tmed7, Tmed9, Tmem147, Tmem14c, Tmem176a,
Tmem97, Tnc, Tomm22, Tpm2, Tpm4, Tpt1, Tsc22d4, Tuba1b, Txn1, Tyrobp, Uba2, Ube2f, Ube2l3, Ube2v2, Uqcrh, Usp14, Usp5, Utp3, Vcam1, Vdac3, Vmp1, Vwf, Yars1, Ybx1, Zc3h15-ps3,
Zfx

Down-regulated or lower (274):
Nlgn2, Use1, Tbca, Wdr45, H2az2, Stmn1, Creg1, Akap17a, Atp6v1c1, Btg2, Cd37, Usp7, Mpp1, Tollip, Gle1, Gtpbp2, Gstp1, Tcp11l2, Zfp260, Trir, Eif2ak1, Zfp36l2, Tbce, Prkd3, Cxxc5,
Adra1b, Wipf1, Ppp1cb, Dnajc9, Triobp, Ptpn6, Tubb4b, Ebf1, Atg101, Cbfb, Zfand6, Dek, Top1, Lmo4, Atosb, Rassf5, Fbxw11, Med20, Sit1, Inhbe, Gpsm3, Brpf1, Bst1, Pi4ka, Ralgps2,
Zfp469, Rpl6, Dnmt1, Fbxo7, Adgre5, Tlnrd1, Hemgn, Arf5, Arl5c, Med25, Kat2b, Haus4, Septin1, Rps11, Git2, Clk4, Khk, Bsdc1, Fech, Hp1bp3, Tor1aip1, Hmga2, Tmcc2, Rab24, Alox15,
Blk, Srsf11, Tspan8, Rbm39, Slc7a7, Rpl12, Abtb1, Lsm14a, Klhl24, Pik3cd, Tpcn1, Eif4g2, Puf60, Tmpo, Il16, Stk10, Psmb3, Anp32e, Ube2b, Ctbp1, Csde1, Sft2d1, Prph, Prps1, Ranbp9,
Tram1, Sdcbp, Ubqln4, Srsf5, Lig4, Ppp1r18, Chd3, Trak2, Furin, Rbm8a, Memo1, Eps8, Lcp1, Mki67, Fbxo11, Cox7a2l, Msrb1, Tacr1, Cnot8, Dennd4b, Pkib, S100a9, Sirt7, Arhgef18, Nedd4l,
Akap12, Cdc45, Fem1b, Nop53, Col1a1, Gga3, Spc24, Mkrn1, Lcn2, Limd2, Mpnd, Fbxw5, Pnrc1, Gabpb1, Xpo7, Cdip1, Sptbn1, Mxd3, Sox4, Hmgn3, Cnp, Rps15, Dhrs1, Psmd13, Anapc2,
Uhrf2, Syk, Calm3, Il2rg, Smad5, Hipk1, Pecr, Arhgap4, Prr14, Rmnd5a, Ing4, Rsad2, Bcas2, Cdc25b, Ucp2, Selenbp1, Nup210, Kel, Mat2b, Pglyrp1, Ifit1, Cnppd1, Gda, Psme4, Ankfy1,
Isca1, Mag, Kcnn4, Snw1, Pan3, Flna, Carhsp1, Ccni, RGD1564906, Ubl4a, Arl4a, Cdr2, Ceacam1, Map4k2, Maf1, Plcl2, Ptp4a3, Cic, Ybx3, Rbm10, Abcb6, Tmem131l, Slc7a9, Hip1r, Sf3b2,
Ip6k1, Gadd45a, Ube2r2, Eif5, Smc3, Dalrd3, Ctnnal1, Glod5, Mmp14, Dennd5a, Tubb5, Akt2, Ypel3, Kmt5c, Lig1, Fmnl3, Pip4k2a, Glcci1, Nid2, Rnf10, Hck, Syvn1, Rnpep, Sdhb, Mmp9,
Kifc1, Jchain, Lsp1, Clk3, Acyp1, Alas2, Stat2, Sert1, Ythdf1, Akr1a1, Usp3, Polr2g, Lyl1, Dpp4, Ezh1, Rpl39, Urod, Gnb1, Ccdc47, Gmfg, Rab27a, Nudt16l1, Msl2, Ypel4, Gclm,
Stmp1, Cirsr, Txnip, Cmtm7, Rere, Stk38, Wbp2, Rpia, Bpgm, Bnip3l, St3gal6, Hmgb2, Dapk1, Vps51, Ap2m1, Fn3k, Grk2, Bloc1s2, B3GNT1, H1f0, LOC366772, Cggbp1, Baz1b, Tprg1l
